Organism: Homo sapiens
Source: Harmonizome dataset LINCS L1000 CMAP Chemical Perturbation Consensus Signatures
Set type: small molecule perturbation
Association: gene-small molecule associations by differential expression of gene following small molecule perturbation
Measurement: gene expression by L1000 assay

Increased expression (284):
RPS23, RPS18, RPL23A, RPL7A, RPL41, USP6NL, TNFAIP1, RPS15, MBTPS1, PRDM4, RPL21, YIF1B, RPS10, ATF7IP2, MSL3, CEP55, RPL31, KLHL20, MTNAP1, RPLP0, ZC3H14, PAIP2B, GCC2, CAB39, PRG4,
B4GALT4, RPLP1, RAB21, RPL32, CYB5R2, ELK4, RASAL2, ENPP2, CENPI, RPS15A, SLC33A1, QKI, LANCL2, CRTC1, PSMD7, SYNE2, SEC63, CLPX, CPA1, RPS14, TDP1, DLL3, MYO1D, TREML2, HECA,
MAN1A2, FBP1, TRIM27, GALR2, STK38, FAM20B, ATAD2B, SLC9A6, HIVEP1, BTN2A1, C6orf47, STX2, BTD, SLC10A3, SLC19A2, CDC37L1, CLPS, DENND1B, CCNT2, RPS4X, PLCL2, GREB1, TRAPPC10, NIN, RBM34,
PURG, PCDHA9, CLCC1, TMEM164, CEP63, FEZ2, CPT2, SFT2D2, MBIP, GPR173, APC, ITPKB, DTX3, GDPD2, BTAF1, NAP1L3, ISOC1, VPS54, PLXNA3, CCT6B, DBT, RPL30, PSME3IP1, RPL39, PGAP1,
MTMR4, MARF1, EEIG1, KIAA0232, SECISBP2L, CENPC, EFNA1, DST, AASS, RPL37A, RIPK1, IDS, EZH2, GOSR1, SAYSD1, RIOK2, DDX5, ZNF200, SRPK1, SLC25A40, MRFAP1L1, GFPT2, AGO4, SSH1, ZNF184,
LILRB5, MARCO, ATAT1, NAT2, STK38L, SYT5, CX3CL1, IQCB1, PDIA5, SLC6A2, HGFAC, CENPO, RPL6, RTF1, GRB10, CCNJ, MAD2L1BP, SYNRG, DDX24, RPS24, EPM2A, MTM1, PCDHA5, ANGEL1, B9D2,
ROPN1B, ERC2, PPP2R5A, PLTP, SPAG5, GYG2, RAB3GAP2, ZC3H11A, PLAG1, EFCAB14, TBC1D15, WDR37, PHKB, DCAF6, CRYBG3, NPTXR, BLTP3B, ACACB, HOMER1, RPS27, RPL9, KHSRP, PTPN21, PLAGL2, CEP97,
SYK, UGT8, EML1, ZBTB39, TPR, MDFIC, GCC1, PTH, KIF23, KHDC4, UPF3B, ZNF84, ZFC3H1, PRDM13, RPS13, LCOR, DPYSL3, FAM168B, RNF8, HADHA, ZCCHC14, TNKS2, NHLH1, RORB, KLHL7,
CLIC2, MCCC1, DHX29, SLC26A2, INS, BEGAIN, PI4K2A, ITSN1, CRELD2, MLYCD, ZNF8, LMO1, ZBTB14, IRAK4, R3HDM2, RPS6KA2, ETAA1, STX12, CTRL, FIRRM, VCPKMT, SOX3, POLR2B, MAP2K1, MLNR,
MMP2, DHX16, NRBF2, TMEM127, CCL13, ELOA, GOLGB1, TAB2, FBLN1, ALDH6A1, LPAR2, EXOC6B, MRTFB, SPC25, HPGD, SLC30A1, HSPBAP1, TSPAN8, IFT74, DHTKD1, ETFDH, EXO1, SECISBP2, NMNAT2, TSPYL4,
POGK, CYTH1, NEMF, KDM7A, CAT, FMR1, CCSER2, HAUS6, OR7A10, FBXO11, WDR19, SLC25A21, TRIM33, WIF1, ATXN3, BTN3A3, TMEFF1, FASTKD5, AACS, PER3, MEF2A, IREB2, DAAM1, SLC18A3, UBE3A,
TUT7, LIG3, MON2, BNIP2, GPD1, BRAP, MTHFSD, AFG2B, USP53

Decreased expression (302):
NME1, MRPL12, MMP27, FAM76A, CNGB3, SNRPF, ULBP1, ANXA2, LINC00652, TBC1D29P, TRMT112, PYCARD, SDC1, TRPM2, ATF6B, GYPC, ZBTB44, CTDSPL, GPS1, IFNA10, H2AX, PLA2G4C, CNTFR, TCP10L, LGALS1,
CARS2, C1orf105, FMO2, TRPC3, CPNE1, GRM6, VPS11, TLX1, PLAAT2, ILK, ARPC1B, ASPSCR1, HNRNPL, ZIC4, TRIM31, NDUFS8, S100A14, CDK6, PYCR1, NUTF2, BCS1L, KIF25, IFITM3, LATS1, PRMT1,
TAF10, KLHL29, MRPL23, LINC00339, HES2, OR7C2, PLA2G3, BICDL1, DUS1L, INCENP, RNLS, CYSLTR2, ASIC1, LINC00588, CCDC30, IFNA4, SLC25A6, LGALS13, ARMC9, ANXA2P2, ALDOA, SCN10A, GALNT14, RGS5, GLB1L,
GPX1, HS1BP3, COPS7B, GPR18, NHP2, IFITM2, OR7C1, CYC1, LOC100130331, PROCR, XAF1, TECTA, WDR70, LILRA4, DMAC2, COX8A, FBXW10B, RUVBL2, RGR, ARPC1A, SH2D3C, EIF5A, POM121L2, ATG10, PRMT5,
AKT2, OGFOD3, TFDP3, IFNB1, ECSIT, MYF5, PGLYRP4, PGLS, POMGNT1, MYOC, AMELY, CACNB4, COPS6, PCDH12, TAS2R13, MRPS34, DIPK2B, PSMB4, U2AF2, HMBS, OSM, P4HB, NPY6RP, CTNNA3, GATB,
CD93, GRM1, RAD23A, ZCWPW1, HSPBP1, SLC45A2, ARMC7, PPFIBP1, MID2, SARS2, SLC35F6, NAA15, BCL11A, RAB3B, OLA1, FBL, UNC5C, BIN2, CHRNG, HTR5A, KCNA5, RBCK1, SIPA1, B3GAT3, BMP4,
SLC22A2, WSCD2, IKZF4, TUBB6, APAF1, CD33, PTDSS2, TUBA4A, JHY, OGG1, POLR2L, EMID1, HGS, SLC26A4, GADD45GIP1, AP2S1, HIGD2A, RRAGB, PPP1R14B, GMPR2, CENPX, PREX2, LDLRAD4, STOML2, ARHGDIA,
POLR2E, FAM193B, PAX8, KIT, OR7E24, CD207, GML, FOXN3-AS2, ERN1, APBB1IP, KCNC3, PARD3, TPM2, SLC5A7, IGFBP7, SRM, PACC1, KCNE4, MRPS16, EIF4EBP1, CROCCP3, MDH2, TSPAN9, NPLOC4, GUCY1A1,
ATP5MC2, RIC8A, PRDM9, ASMTL, CHD2, EOLA2-DT, PKD2L1, PRLR, KRR1, WDR74, THAP4, SCNN1G, CDK2AP1, PTPA, SNRPN, SNRNP40, CCL21, SNRPE, KLF2, CADM4, SLC2A4RG, IFNA14, CD37, HECW1, NDUFC1,
FAM110B, AKR1B1, GPR4, CDH16, VASP, PKD1L1-AS1, SIGLEC15, LMAN1L, LOC202181, SSR3, POLR1D, RELN, SEPTIN9, ARHGEF28, ATP5F1D, ELOA2, SLC39A4, HCFC1R1, PLXDC1, UBE2S, ADISSP, ST6GALNAC2, AZGP1, ARHGEF10, FRMPD4,
UBE2NL, NRIP2, FLRT3, RPS6KA4, IFNA7, MPV17, DAZAP1, VPS51, TRPC2, ARFGAP3, TSPO2, B4GALT7, GNB2, PPP1CA, CYP7B1, DNAJB2, EGLN3, HTR1F, SLC28A1, WNT16, ACKR4, ARL6IP4, OR1A1, CD7, ASCL3,
CFAP70, TRIP6, DCHS2, MYH3, GDF15, ZMAT5, MACROH2A1, CDIP1, KIR3DL3, SOX15, HHIPL2, ACVRL1, GP2, HLA-F-AS1, IKZF3, CCDC198, SP4, RASGRP1, FRS3, COX10, RPLP2, PCYT2, YJU2, NAA80, ITPR2,
ATIC, ZFP2

Gene list: BRD-K08899466
